antazoline-7128
Homo sapiens, Harmonizome dataset CMAP Signatures of Differentially Expressed Genes for Small Molecules

Set type: small molecule perturbation
Association: gene-small molecule associations by differential expression of gene following small molecule perturbation
Measurement: gene expression by microarray

Increased expression (98):
INPP5B, INSIG1, ORAI2, CASKIN2, LRP6, FKSG49, ASF1A, IRAK4, UROD, CLN8, NLRX1, SETD6, CEACAM5, ITGA10, HOXA4, RAB35, CLDN15, FAM13A, TAF9B, COL6A1, ZNF224, MAP1B, ZFP30, FER1L4, ZNF839,
ZNF174, PHF20, CCDC85C, AGPAT4, DAPK3, ABCC2, PEX26, NAA16, RIN1, OGFOD2, KIF5C, INPP5K, TNFRSF25, CLUHP3, MINDY2, RPL23AP32, PTPRF, HSD17B2, ACVR2B, PALM, RHOT2, SHANK2, IGSF3, ZNF79, DAGLA,
ZNF701, RNGTT, NUFIP1, VAMP2, PLIN2, SPEG, GK, ALS2CL, LNPEP, SERPINB8, APP, IRS2, PLEKHM1, CXCR4, CENPO, ADGRL1, MFSD11, LIMK1, MPP3, H4C5, EGF, OTULINL, MED16, C9orf40, RAC2,
UBQLN4, TPRA1, TRIM23, SLC9A7, MGRN1, TLE3, TCF3, LAD1, SEMA3F, PTN, DAG1, LIG3, ZMYM5, HOMER3, TRIM2, ZNF862, TRAK1, ABCA3, RUNX1, BIN1, H2AX, PKP3, CHD7

Decreased expression (100):
- ACTG2 (actin gamma 2, smooth muscle)
- ADGRF1 (adhesion G protein-coupled receptor F1)
- AGPAT3 (1-acylglycerol-3-phosphate O-acyltransferase 3)
- ALPK1 (alpha kinase 1)
- ANKRD13C-DT (ANKRD13C divergent transcript)
- AP1B1 (adaptor related protein complex 1 subunit beta 1)
- ASNSD1 (asparagine synthetase domain containing 1)
- BAK1 (BCL2 antagonist/killer 1)
- BCKDHA (branched chain keto acid dehydrogenase E1 subunit alpha)
- BDH1 (3-hydroxybutyrate dehydrogenase 1)
- CABYR (calcium binding tyrosine phosphorylation regulated)
- CCRL2 (C-C motif chemokine receptor like 2)
- CLEC2B (C-type lectin domain family 2 member B)
- CRIP1 (cysteine rich protein 1)
- CTDP1 (CTD phosphatase 1)
- CWF19L1 (CWF19 like cell cycle control factor 1)
- DLK2 (delta like non-canonical Notch ligand 2)
- EGLN2 (egl-9 family hypoxia inducible factor 2)
- EIF2B5 (eukaryotic translation initiation factor 2B subunit epsilon)
- FAM131A (family with sequence similarity 131 member A)
- FYCO1 (FYVE and coiled-coil domain autophagy adaptor 1)
- GCNT2 (glucosaminyl (N-acetyl) transferase 2 (I blood group))
- GMIP (GEM interacting protein)
- H2AC11 (H2A clustered histone 11)
- HERC5 (HECT and RLD domain containing E3 ubiquitin protein ligase 5)
- HIRA (histone cell cycle regulator)
- HIVEP1 (HIVEP zinc finger 1)
- HMOX1 (heme oxygenase 1)
- IFT22 (intraflagellar transport 22)
- IGFBP2 (insulin like growth factor binding protein 2)
- INCENP (inner centromere protein)
- KIRREL1 (kirre like nephrin family adhesion molecule 1)
- KLC2 (kinesin light chain 2)
- KPTN (kaptin, actin binding protein)
- LINS1 (lines homolog 1)
- MAN2B2 (mannosidase alpha class 2B member 2)
- MAP9 (microtubule associated protein 9)
- MCMBP (minichromosome maintenance complex binding protein)
- MICALL2 (MICAL like 2)
- MNX1 (motor neuron and pancreas homeobox 1)
- MUC3B (mucin 3B, cell surface associated)
- MXD3 (MAX dimerization protein 3)
- NCBP3 (nuclear cap binding subunit 3)
- NOL6 (nucleolar protein 6)
- NT5DC3 (5'-nucleotidase domain containing 3)
- NUDT6 (nudix hydrolase 6)
- NXPE3 (neurexophilin and PC-esterase domain family member 3)
- P2RX5 (purinergic receptor P2X 5)
- PAK6 (p21 (RAC1) activated kinase 6)
- PALMD (palmdelphin)
- PCK2 (phosphoenolpyruvate carboxykinase 2, mitochondrial)
- PECR (peroxisomal trans-2-enoyl-CoA reductase)
- PHKG2 (phosphorylase kinase catalytic subunit gamma 2)
- PID1 (phosphotyrosine interaction domain containing 1)
- PLD2 (phospholipase D2)
- POLH (DNA polymerase eta)
- PPL (periplakin)
- PRKX (protein kinase cAMP-dependent X-linked catalytic subunit)
- PTPN14 (protein tyrosine phosphatase non-receptor type 14)
- PYCARD (PYD and CARD domain containing)
- PYCR3 (pyrroline-5-carboxylate reductase 3)
- RAB3A (RAB3A, member RAS oncogene family)
- RBL1 (RB transcriptional corepressor like 1)
- ROGDI (rogdi atypical leucine zipper)
- RPS17P5 (ribosomal protein S17 pseudogene 5)
- SCML2 (Scm polycomb group protein like 2)
- SETD1B (SET domain containing 1B, histone lysine methyltransferase)
- SIPA1 (signal-induced proliferation-associated 1)
- SMARCB1 (SWI/SNF related BAF chromatin remodeling complex subunit B1)
- SOX12 (SRY-box transcription factor 12)
- ST3GAL5 (ST3 beta-galactoside alpha-2,3-sialyltransferase 5)
- STK16 (serine/threonine kinase 16)
- SYF2 (SYF2 pre-mRNA splicing factor)
- TBX19 (T-box transcription factor 19)
- THAP10 (THAP domain containing 10)
- TIMM9 (translocase of inner mitochondrial membrane 9)
- TMEM132A (transmembrane protein 132A)
- TMEM242 (transmembrane protein 242)
- TNKS2 (tankyrase 2)
- TOR4A (torsin family 4 member A)
- TRAF6 (TNF receptor associated factor 6)
- TRMT1L (tRNA methyltransferase 1L)
- TTLL7 (tubulin tyrosine ligase like 7)
- TUBA3C (tubulin alpha 3c)
- TUBA3D (tubulin alpha 3d)
- UBL4A (ubiquitin like 4A)
- ULK1 (unc-51 like autophagy activating kinase 1)
- UNKL (unk like zinc finger)
- USB1 (U6 snRNA biogenesis phosphodiesterase 1)
- USP6 (ubiquitin specific peptidase 6)
- VEGFB (vascular endothelial growth factor B)
- WWC2 (WW and C2 domain containing 2)
- ZFP36 (ZFP36 zinc finger CCCH-type)
- ZNF112 (zinc finger protein 112)
- ZNF230 (zinc finger protein 230)
- ZNF250 (zinc finger protein 250)
- ZNF552 (zinc finger protein 552)
- ZNF770 (zinc finger protein 770)
- ZNF804A (zinc finger protein 804A)
- ZNF84 (zinc finger protein 84)
